Set: CPC006 VCAP 24H-salermide-120.0
Species: Homo sapiens
Database: Enrichr library LINCS L1000 Chem Pert
Set type: genes differentially expressed after treatment with a drug or compound
Resource: https://clue.io/

Up-regulated or higher (126):
- AASS (aminoadipate-semialdehyde synthase)
- ABCA1 (ATP binding cassette subfamily A member 1)
- ACSF2 (acyl-CoA synthetase family member 2)
- ADAMTS8 (ADAM metallopeptidase with thrombospondin type 1 motif 8)
- ADD3 (adducin 3)
- ADH5 (alcohol dehydrogenase 5 (class III), chi polypeptide)
- ADRA2A (adrenoceptor alpha 2A)
- ADRA2B (adrenoceptor alpha 2B)
- AGO2 (argonaute RISC catalytic component 2)
- AKAP13 (A-kinase anchoring protein 13)
- AKT1 (AKT serine/threonine kinase 1)
- AMDHD2 (amidohydrolase domain containing 2)
- ANP32A (acidic nuclear phosphoprotein 32 family member A)
- APIP (APAF1 interacting protein)
- APOE (apolipoprotein E)
- AQP1 (aquaporin 1 (Colton blood group))
- ARHGEF18 (Rho/Rac guanine nucleotide exchange factor 18)
- ARID5B (AT-rich interaction domain 5B)
- ASAH1 (N-acylsphingosine amidohydrolase 1)
- ASMT (acetylserotonin O-methyltransferase)
- ASMTL (acetylserotonin O-methyltransferase like)
- ATP5F1D (ATP synthase F1 subunit delta)
- ATP5MJ (ATP synthase membrane subunit j)
- AURKA (aurora kinase A)
- C11orf71 (chromosome 11 open reading frame 71)
- C2CD5 (C2 calcium dependent domain containing 5)
- CA4 (carbonic anhydrase 4)
- CACNA1I (calcium voltage-gated channel subunit alpha1 I)
- CACNG4 (calcium voltage-gated channel auxiliary subunit gamma 4)
- CACNG5 (calcium voltage-gated channel auxiliary subunit gamma 5)
- CAP1 (cyclase associated actin cytoskeleton regulatory protein 1)
- CAPN10 (calpain 10)
- CAPRIN1 (cell cycle associated protein 1)
- CBLL1 (Cbl proto-oncogene like 1)
- CCDC25 (coiled-coil domain containing 25)
- CCDC59 (coiled-coil domain containing 59)
- CCL25 (C-C motif chemokine ligand 25)
- CD81 (CD81 molecule)
- CDC14A (cell division cycle 14A)
- CDHR1 (cadherin related family member 1)
- CDKN2D (cyclin dependent kinase inhibitor 2D)
- CDKN3 (cyclin dependent kinase inhibitor 3)
- CEP72 (centrosomal protein 72)
- CFH (complement factor H)
- CLOCK (clock circadian regulator)
- COCH (cochlin)
- CPD (carboxypeptidase D)
- CREB1 (cAMP responsive element binding protein 1)
- CYLD (CYLD lysine 63 deubiquitinase)
- DCAF10 (DDB1 and CUL4 associated factor 10)
- DDX28 (DEAD-box helicase 28)
- DICER1 (dicer 1, ribonuclease III)
- DNAJC6 (DnaJ heat shock protein family (Hsp40) member C6)
- DPF2 (double PHD fingers 2)
- DPT (dermatopontin)
- DPYSL4 (dihydropyrimidinase like 4)
- EDEM2 (ER degradation enhancing alpha-mannosidase like protein 2)
- EPHA2 (EPH receptor A2)
- ERLIN1 (ER lipid raft associated 1)
- ESR1 (estrogen receptor 1)
- FBXL12 (F-box and leucine rich repeat protein 12)
- FBXO9 (F-box protein 9)
- FOXC2 (forkhead box C2)
- FTSJ1 (FtsJ RNA 2'-O-methyltransferase 1)
- GABRB3 (gamma-aminobutyric acid type A receptor subunit beta3)
- GAPDH (glyceraldehyde-3-phosphate dehydrogenase)
- GRID2 (glutamate ionotropic receptor delta type subunit 2)
- GRM5 (glutamate metabotropic receptor 5)
- GTF2E2 (general transcription factor IIE subunit 2)
- GTF2H2B (general transcription factor IIH subunit 2B (pseudogene))
- HDAC6 (histone deacetylase 6)
- HEMK1 (HemK methyltransferase 1, mitochondrial release factors N(5)-glutamine)
- HEY1 (hes related family bHLH transcription factor with YRPW motif 1)
- HIGD2A (HIG1 hypoxia inducible domain family member 2A)
- HNF4G (hepatocyte nuclear factor 4 gamma)
- HOMER2 (homer scaffold protein 2)
- HSD17B11 (hydroxysteroid 17-beta dehydrogenase 11)
- HSP90B1 (heat shock protein 90 beta family member 1)
- HSPH1 (heat shock protein family H (Hsp110) member 1)
- ICA1 (islet cell autoantigen 1)
- IKBKB (inhibitor of nuclear factor kappa B kinase subunit beta)
- IL22RA1 (interleukin 22 receptor subunit alpha 1)
- ITGA8 (integrin subunit alpha 8)
- ITGB3 (integrin subunit beta 3)
- ITSN1 (intersectin 1)
- JPT2 (Jupiter microtubule associated homolog 2)
- JUN (Jun proto-oncogene, AP-1 transcription factor subunit)
- KDM4A (lysine demethylase 4A)
- KIAA0485
- MAP4K5 (mitogen-activated protein kinase kinase kinase kinase 5)
- MELK (maternal embryonic leucine zipper kinase)
- MIA2 (MIA SH3 domain ER export factor 2)
- MVB12B (multivesicular body subunit 12B)
- NPRL3 (NPR3 like, GATOR1 complex subunit)
- P2RY2 (purinergic receptor P2Y2)
- PAX4 (paired box 4)
- PIGF (phosphatidylinositol glycan anchor biosynthesis class F)
- PKP3 (plakophilin 3)
- PLCE1 (phospholipase C epsilon 1)
- POLG2 (DNA polymerase gamma 2, accessory subunit)
- PPFIBP2 (PPFIB scaffold protein 2)
- PPP2R5D (protein phosphatase 2 regulatory subunit B'delta)
- PPP4C (protein phosphatase 4 catalytic subunit)
- PRCP (prolylcarboxypeptidase)
- PRKAG2 (protein kinase AMP-activated non-catalytic subunit gamma 2)
- PRKCI (protein kinase C iota)
- PTGDR (prostaglandin D2 receptor)
- PTPRC (protein tyrosine phosphatase receptor type C)
- RBCK1 (RANBP2-type and C3HC4-type zinc finger containing 1)
- RBM15B (RNA binding motif protein 15B)
- RNGTT (RNA guanylyltransferase and 5'-phosphatase)
- STX1A (syntaxin 1A)
- SYK (spleen associated tyrosine kinase)
- SYNGR3 (synaptogyrin 3)
- TAF4 (TATA-box binding protein associated factor 4)
- TAX1BP1 (Tax1 binding protein 1)
- TBC1D1 (TBC1 domain family member 1)
- TMEM97 (transmembrane protein 97)
- WASHC3 (WASH complex subunit 3)
- WFDC8 (WAP four-disulfide core domain 8)
- XBP1 (X-box binding protein 1)
- XK (X-linked Kx blood group antigen, Kell and VPS13A binding protein)
- ZNF586 (zinc finger protein 586)
- ZWILCH (zwilch kinetochore protein)
- ZWINT (ZW10 interacting kinetochore protein)
- ZXDC (ZXD family zinc finger C)

Down-regulated or lower (77):
- ADAM3A (ADAM metallopeptidase domain 3A (pseudogene))
- AKR1C1 (aldo-keto reductase family 1 member C1)
- ANKRD36BP2 (ankyrin repeat domain 36B pseudogene 2)
- APOC4 (apolipoprotein C4)
- ARAP3 (ArfGAP with RhoGAP domain, ankyrin repeat and PH domain 3)
- ASB1 (ankyrin repeat and SOCS box containing 1)
- ASGR2 (asialoglycoprotein receptor 2)
- ATP6V1D (ATPase H+ transporting V1 subunit D)
- AUH (AU RNA binding methylglutaconyl-CoA hydratase)
- BABAM2 (BRISC and BRCA1 A complex member 2)
- BCL6 (BCL6 transcription repressor)
- BCL7A (BAF chromatin remodeling complex subunit BCL7A)
- BHMT2 (betaine--homocysteine S-methyltransferase 2)
- C2CD2 (C2 calcium dependent domain containing 2)
- CA9 (carbonic anhydrase 9)
- CADM3 (cell adhesion molecule 3)
- CAPNS1 (calpain small subunit 1)
- CASP3 (caspase 3)
- CCNL2 (cyclin L2)
- CDK6 (cyclin dependent kinase 6)
- CMA1 (chymase 1)
- CMPK1 (cytidine/uridine monophosphate kinase 1)
- CNOT4 (CCR4-NOT transcription complex subunit 4)
- COG7 (component of oligomeric golgi complex 7)
- COPB2 (coat protein complex I subunit beta 2)
- COQ9 (coenzyme Q9)
- CPNE1 (copine 1)
- CREBL2 (cAMP responsive element binding protein like 2)
- CTSD (cathepsin D)
- CYP1A1 (cytochrome P450 family 1 subfamily A member 1)
- CYP2C9 (cytochrome P450 family 2 subfamily C member 9)
- DAXX (death domain associated protein)
- DCAF16 (DDB1 and CUL4 associated factor 16)
- DKC1 (dyskerin pseudouridine synthase 1)
- DLK2 (delta like non-canonical Notch ligand 2)
- DNAJB1 (DnaJ heat shock protein family (Hsp40) member B1)
- DOK4 (docking protein 4)
- EED (embryonic ectoderm development)
- EFCAB14 (EF-hand calcium binding domain 14)
- EGFR (epidermal growth factor receptor)
- FGFR2 (fibroblast growth factor receptor 2)
- FLJ11292
- FRMD4B (FERM domain containing 4B)
- GABRG2 (gamma-aminobutyric acid type A receptor subunit gamma2)
- GATA2 (GATA binding protein 2)
- GMDS (GDP-mannose 4,6-dehydratase)
- GNB1 (G protein subunit beta 1)
- GNPTAB (N-acetylglucosamine-1-phosphate transferase subunits alpha and beta)
- GPATCH3 (G-patch domain containing 3)
- HMG20B (high mobility group 20B)
- HOXD10 (homeobox D10)
- HRK (harakiri, BCL2 interacting protein)
- HROB (homologous recombination factor with OB-fold)
- ITGB5 (integrin subunit beta 5)
- JMJD6 (jumonji domain containing 6, arginine demethylase and lysine hydroxylase)
- MACF1 (microtubule actin crosslinking factor 1)
- MTFR1 (mitochondrial fission regulator 1)
- MYL9 (myosin light chain 9)
- NIBAN1 (niban apoptosis regulator 1)
- NRAS (NRAS proto-oncogene, GTPase)
- NT5DC2 (5'-nucleotidase domain containing 2)
- OXCT1 (3-oxoacid CoA-transferase 1)
- PCM1 (pericentriolar material 1)
- PLEKHH3 (pleckstrin homology, MyTH4 and FERM domain containing H3)
- PLEKHM1 (pleckstrin homology and RUN domain containing M1)
- PSME2 (proteasome activator subunit 2)
- PTK2 (protein tyrosine kinase 2)
- RECK (reversion inducing cysteine rich protein with kazal motifs)
- RFX5 (regulatory factor X5)
- RXYLT1 (ribitol xylosyltransferase 1)
- SCAND1 (SCAN domain containing 1)
- SCP2 (sterol carrier protein 2)
- SMNDC1 (survival motor neuron domain containing 1)
- STAT5B (signal transducer and activator of transcription 5B)
- TGFBR2 (transforming growth factor beta receptor 2)
- TMEM259 (transmembrane protein 259)
- ZC2HC1C (zinc finger C2HC-type containing 1C)
